Organism: Homo sapiens
Source: Harmonizome dataset Tahoe Therapeutics Tahoe 100M Perturbation Atlas
Set type: drug perturbation
Association: gene-drug perturbation associations by differential expression of gene following drug perturbation
Measurement: gene expression by RNA-seq

Increased expression (100):
LMO7, NKD1, SLC2A3, NFAT5, TNS3, AHNAK, ATXN1, TEAD1, INTS6, GBE1, NAV2, DST, CEMIP2, ROBO1, HIVEP2, DCBLD2, KIZ, SMAD3, ARHGEF12, USP9X, PTPN14, MED13, FYN, PLEC, PPP6R3,
ITPRID2, TRIO, HDAC4, MGAT5, MAML2, TBC1D8, ZNF638, RERE, SEMA3A, ZBTB20, ANO6, ASPH, PGK1, EZR, SPTBN1, YAP1, ITPR2, RPL4, RICTOR, PDLIM5, ROBO2, ASAP2, VCL, HUWE1, OGA,
CNOT1, MACF1, WNK1, MYH9, MAN1A1, GLG1, MBNL2, DSPP, SVIL, NIPBL, KLF5, EIF4B, AKAP13, AOPEP, RBM39, HSPA8, SPTAN1, EIF4A2, SYT1, IGF2BP2, ESYT2, KDM3A, PARP4, KMT2C, AXIN2,
PEAK1, YWHAE, EFNB2, TTC3, ECT2, AFF1, PRAG1, HELZ, DSCAM, ARHGAP18, HNRNPA1, MBD5, HERC4, KLF12, UTRN, MAGI3, MYCBP2, UBR5, BMP5, CMIP, MSI2, ZFAND3, DYNC1H1, CEMIP, EPS8

Decreased expression (100):
TMSB10 RPS6 HSP90AA1 RPS3 RPS19 PTMA RPS12 RPL35A RPL26 RPL23 RPL37A RPL12 MT2A HMGA1 FTL RPLP1 SERPINE1 RPS14 RPS21 RPL19 PFN1 TPT1 CBX3 SDK1 RPS17
ZFP36L1 RPLP2 RPL36 TPI1 RPS8 RPS24 RACK1 LOC102724023 RPL35 RPS27A RPL18 BCL2L1 RPL31 RPS4X RPL9 RPLP0 RPL34 RPL27 ANO1 KRT18 RPS13 CENPF RPL11 CCND1 TOP2A
SLC25A5 EGR1 EIF5B RPL36A YBX1 VIM YBX3 RBM25 B2M RPL28 TUBA1B TUBB4B EIF3A POTEF RPL37 RPL27A RPS2 SET NTSR1 NUCKS1 ATP5F1E UQCRB S100A6 PSMA7 HMGB1
RPL5 RPL32 ITGB4 RPL7 CCNL1 RBP1 FOSL1 FLNB PHLDA1 LDHB RPL36AL PTMS RPS5 MRPS6 TPM4 PLAUR KRT19 CD9 BCAR3 ANP32B CALM1 GAPDH HLA-A MYL12B SREK1

Gene list: Salicylic acid_SW480
Salicylic acid perturbation in SW480 cell line (Tahoe Therapeutics)
